Set: Thymopentin_MIA PaCa-2
Species: Homo sapiens
Database: Harmonizome dataset Tahoe Therapeutics Tahoe 100M Perturbation Atlas
Description: Thymopentin perturbation in MIA PaCa-2 cell line (Tahoe Therapeutics)
Set type: drug perturbation
Association: gene-drug perturbation associations by differential expression of gene following drug perturbation
Measurement: gene expression by RNA-seq

Increased expression (100):
- ERRFI1 (ERBB receptor feedback inhibitor 1)
- HSPA5 (heat shock protein family A (Hsp70) member 5)
- HSP90B1 (heat shock protein 90 beta family member 1)
- SPAG9 (sperm associated antigen 9)
- RTN4 (reticulon 4)
- EEF1A1 (eukaryotic translation elongation factor 1 alpha 1)
- KMT2E (lysine methyltransferase 2E (inactive))
- CAPRIN2 (caprin family member 2)
- MATR3 (matrin 3)
- ERO1A (endoplasmic reticulum oxidoreductase 1 alpha)
- NPM1 (nucleophosmin 1)
- ADAM17 (ADAM metallopeptidase domain 17)
- TXNRD1 (thioredoxin reductase 1)
- FTH1 (ferritin heavy chain 1)
- HSPA8 (heat shock protein family A (Hsp70) member 8)
- CTNNA1 (catenin alpha 1)
- ITGB1 (integrin subunit beta 1)
- NUP58 (nucleoporin 58)
- PPP2R2A (protein phosphatase 2 regulatory subunit Balpha)
- DYRK1A (dual specificity tyrosine phosphorylation regulated kinase 1A)
- KDM3A (lysine demethylase 3A)
- OGA (O-GlcNAcase)
- EREG (epiregulin)
- RPL35A (ribosomal protein L35a)
- CAMTA1 (calmodulin binding transcription activator 1)
- GOLGA4 (golgin A4)
- GAPDH (glyceraldehyde-3-phosphate dehydrogenase)
- TMEM41B (transmembrane protein 41B)
- ARHGAP5 (Rho GTPase activating protein 5)
- RPL4 (ribosomal protein L4)
- ZFAND3 (zinc finger AN1-type containing 3)
- TRIP12 (thyroid hormone receptor interactor 12)
- RB1CC1 (RB1 inducible coiled-coil 1)
- PUM2 (pumilio RNA binding family member 2)
- SRSF4 (serine and arginine rich splicing factor 4)
- MYH9 (myosin heavy chain 9)
- GPAT3 (glycerol-3-phosphate acyltransferase 3)
- BIRC2 (baculoviral IAP repeat containing 2)
- DSCAM (DS cell adhesion molecule)
- SDC4 (syndecan 4)
- EZR (ezrin)
- NCKAP1 (NCK associated protein 1)
- HNRNPA2B1 (heterogeneous nuclear ribonucleoprotein A2/B1)
- ARRDC3 (arrestin domain containing 3)
- CAPN2 (calpain 2)
- PHLDB2 (pleckstrin homology like domain family B member 2)
- TENT2 (terminal nucleotidyltransferase 2)
- CLTC (clathrin heavy chain)
- NAMPT (nicotinamide phosphoribosyltransferase)
- VMP1 (vacuole membrane protein 1)
- USP9X (ubiquitin specific peptidase 9 X-linked)
- HIVEP3 (HIVEP zinc finger 3)
- YWHAG (tyrosine 3-monooxygenase/tryptophan 5-monooxygenase activation protein gamma)
- NBAS (NBAS subunit of NRZ tethering complex)
- IGF2BP3 (insulin like growth factor 2 mRNA binding protein 3)
- HLA-B (major histocompatibility complex, class I, B)
- HIF1A (hypoxia inducible factor 1 subunit alpha)
- YWHAQ (tyrosine 3-monooxygenase/tryptophan 5-monooxygenase activation protein theta)
- ANKRD11 (ankyrin repeat domain 11)
- TM4SF1 (transmembrane 4 L six family member 1)
- DHX15 (DEAH-box helicase 15)
- COG5 (component of oligomeric golgi complex 5)
- CHD1 (chromodomain helicase DNA binding protein 1)
- NEK7 (NIMA related kinase 7)
- FAR1 (fatty acyl-CoA reductase 1)
- SBF2 (SET binding factor 2)
- PNISR (PNN interacting serine and arginine rich protein)
- HOOK2 (hook microtubule tethering protein 2)
- DST (dystonin)
- RNF145 (ring finger protein 145)
- ECT2 (epithelial cell transforming 2)
- B4GALT5 (beta-1,4-galactosyltransferase 5)
- MEMO1 (mediator of cell motility 1)
- MARCHF6 (membrane associated ring-CH-type finger 6)
- PSMD14 (proteasome 26S subunit, non-ATPase 14)
- HELZ (helicase with zinc finger)
- THOC1 (THO complex subunit 1)
- ECPAS (Ecm29 proteasome adaptor and scaffold)
- SLC4A7 (solute carrier family 4 member 7)
- RPL38 (ribosomal protein L38)
- RPL28 (ribosomal protein L28)
- SNX14 (sorting nexin 14)
- PTBP2 (polypyrimidine tract binding protein 2)
- SUCO (SUN domain containing ossification factor)
- BCAR3 (BCAR3 adaptor protein, NSP family member)
- SEPTIN2 (septin 2)
- UBR5 (ubiquitin protein ligase E3 component n-recognin 5)
- SPIRE1 (spire type actin nucleation factor 1)
- TPT1 (tumor protein, translationally-controlled 1)
- CDC73 (cell division cycle 73)
- YWHAZ (tyrosine 3-monooxygenase/tryptophan 5-monooxygenase activation protein zeta)
- ACTR3 (actin related protein 3)
- MINDY2 (MINDY lysine 48 deubiquitinase 2)
- SLK (STE20 like kinase)
- TM9SF3 (transmembrane 9 superfamily member 3)
- RPL3 (ribosomal protein L3)
- RAB1A (RAB1A, member RAS oncogene family)
- PDE4D (phosphodiesterase 4D)
- GIGYF2 (GRB10 interacting GYF protein 2)
- WAC (WW domain containing adaptor with coiled-coil)

Decreased expression (100):
SEMA3A, VIM, TP63, MT2A, TMSB10, CD44, SRGAP1, DLG1, ZDHHC14, POTEF, IMMP2L, EHBP1, SEMA3C, PTMA, PTPRF, CADM2, CFAP299, PSD3, DPYD, RNF213, EPHA4, GPRC5A, RUNX1, SDCCAG8, RAI1,
EXOC4, SP100, RAD51B, TNS3, DDX60L, ZFP36L1, DNER, LDHA, HDAC9, PHLDA1, PABPC1, RIGI, TANC2, GBE1, NPAS2, SLC38A2, PARP14, CSMD3, PODXL, RASSF8, IL1RAPL1, LPP, TMEM123, NUCKS1, CDK6,
ACTG1, RPS3, ITGB4, DPH6, RPL18, TPI1, TSC22D1, IFIT2, NFAT5, WSB1, SGK1, SMURF2, MT1X, BPTF, TBC1D5, WDR27, EIF4G3, MYADM, EFNA5, COL5A2, BSG, ANGPTL4, HSPG2, PATJ, LMNA,
SERPINE1, PMP22, ZMYND8, MYC, EGR1, CUX1, NDRG1, TOMM20, MYOF, TIMP2, MCTP1, STXBP5, PARP9, PLEKHA4, ALDH7A1, ENO2, CUBN, ZC3HAV1, HELZ2, PDE10A, PLK2, SPIDR, FOXN3, EIF2AK2, GNPDA1
